Organism: Homo sapiens
Source: Enrichr library LINCS L1000 Chem Pert
Set type: genes differentially expressed after treatment with a drug or compound
Resource: https://clue.io/

Up-regulated or higher (33):
- SERPING1 (serpin family G member 1)
- CDKN1B (cyclin dependent kinase inhibitor 1B)
- MX2 (MX dynamin like GTPase 2)
- RIPOR2 (RHO family interacting cell polarization regulator 2)
- SELENOP (selenoprotein P)
- AREG (amphiregulin)
- ANGPTL2 (angiopoietin like 2)
- CBLB (Cbl proto-oncogene B)
- APOD (apolipoprotein D)
- ERBB3 (erb-b2 receptor tyrosine kinase 3)
- CADM1 (cell adhesion molecule 1)
- SERPINA3 (serpin family A member 3)
- IFI6 (interferon alpha inducible protein 6)
- ACKR3 (atypical chemokine receptor 3)
- CRABP1 (cellular retinoic acid binding protein 1)
- ZBTB16 (zinc finger and BTB domain containing 16)
- CALD1 (caldesmon 1)
- NRN1 (neuritin 1)
- CEBPD (CCAAT enhancer binding protein delta)
- CCNG2 (cyclin G2)
- C14orf132 (chromosome 14 open reading frame 132)
- ABHD4 (abhydrolase domain containing 4, N-acyl phospholipase B)
- PIP (prolactin induced protein)
- MYO6 (myosin VI)
- PIK3IP1 (phosphoinositide-3-kinase interacting protein 1)
- SFRP1 (secreted frizzled related protein 1)
- PDCD4 (programmed cell death 4)
- NAV2 (neuron navigator 2)
- VTCN1 (V-set domain containing T cell activation inhibitor 1)
- VAV3 (vav guanine nucleotide exchange factor 3)
- PELI1 (pellino E3 ubiquitin protein ligase 1)
- SESN1 (sestrin 1)
- MAOA (monoamine oxidase A)

Down-regulated or lower (20):
- ACTC1 (actin alpha cardiac muscle 1)
- GPRC5A (G protein-coupled receptor class C group 5 member A)
- FABP7 (fatty acid binding protein 7)
- BBOX1 (gamma-butyrobetaine hydroxylase 1)
- SLC16A3 (solute carrier family 16 member 3)
- DHRS2 (dehydrogenase/reductase 2)
- P3H2 (prolyl 3-hydroxylase 2)
- FGFR3 (fibroblast growth factor receptor 3)
- SPP1 (secreted phosphoprotein 1)
- NR4A3 (nuclear receptor subfamily 4 group A member 3)
- SLC4A4 (solute carrier family 4 member 4)
- FOSL1 (FOS like 1, AP-1 transcription factor subunit)
- CAPG (capping actin protein, gelsolin like)
- PNP (purine nucleoside phosphorylase)
- LRRC59 (leucine rich repeat containing 59)
- DNAJB1 (DnaJ heat shock protein family (Hsp40) member B1)
- INHBA (inhibin subunit beta A)
- MAT2A (methionine adenosyltransferase 2A)
- HBEGF (heparin binding EGF like growth factor)
- MYC (MYC proto-oncogene, bHLH transcription factor)

Gene set: LJP005 BT20 3H-GDC-0980-0.37
